Set: cefotaxime-7186
Species: Homo sapiens
Database: Harmonizome dataset CMAP Signatures of Differentially Expressed Genes for Small Molecules
Set type: small molecule perturbation
Association: gene-small molecule associations by differential expression of gene following small molecule perturbation
Measurement: gene expression by microarray

Increased expression (98):
- ADCY6 (adenylate cyclase 6)
- AGPAT2 (1-acylglycerol-3-phosphate O-acyltransferase 2)
- AKAP13 (A-kinase anchoring protein 13)
- AKAP7 (A-kinase anchoring protein 7)
- APC (APC regulator of Wnt signaling pathway)
- ARHGAP35 (Rho GTPase activating protein 35)
- ATG16L1 (autophagy related 16 like 1)
- ATP2B2 (ATPase plasma membrane Ca2+ transporting 2)
- ATP2B4 (ATPase plasma membrane Ca2+ transporting 4)
- BAIAP2 (BAR/IMD domain containing adaptor protein 2)
- BMP2K (BMP2 inducible kinase)
- BRD4 (bromodomain containing 4)
- BTN3A1 (butyrophilin subfamily 3 member A1)
- C10orf88 (chromosome 10 open reading frame 88)
- C14orf93 (chromosome 14 open reading frame 93)
- CAPG (capping actin protein, gelsolin like)
- CASP3 (caspase 3)
- CCDC186 (coiled-coil domain containing 186)
- CDHR2 (cadherin related family member 2)
- CDK5R1 (cyclin dependent kinase 5 regulatory subunit 1)
- CHML (CHM like Rab escort protein)
- CSE1L (chromosome segregation 1 like)
- CXCL8 (C-X-C motif chemokine ligand 8)
- CYP26A1 (cytochrome P450 family 26 subfamily A member 1)
- DBN1 (drebrin 1)
- DDX43 (DEAD-box helicase 43)
- DPYSL4 (dihydropyrimidinase like 4)
- DTNA (dystrobrevin alpha)
- EPOR (erythropoietin receptor)
- ESR1 (estrogen receptor 1)
- EXOC5 (exocyst complex component 5)
- EXTL3 (exostosin like glycosyltransferase 3)
- FAM169A (family with sequence similarity 169 member A)
- FLOT1 (flotillin 1)
- FUT4 (fucosyltransferase 4)
- GGA1 (golgi associated, gamma adaptin ear containing, ARF binding protein 1)
- GHRHR (growth hormone releasing hormone receptor)
- GUSBP3 (GUSB pseudogene 3)
- H1-4 (H1.4 linker histone, cluster member)
- H2BC4 (H2B clustered histone 4)
- HDGFL3 (HDGF like 3)
- HLA-C (major histocompatibility complex, class I, C)
- HLA-DMB (major histocompatibility complex, class II, DM beta)
- IFT54 (intraflagellar transport 54)
- IGFBP3 (insulin like growth factor binding protein 3)
- IGFBP5 (insulin like growth factor binding protein 5)
- ITGB4 (integrin subunit beta 4)
- ITM2B (integral membrane protein 2B)
- KRT19P2 (keratin 19 pseudogene 2)
- KRT75 (keratin 75)
- MAGI1 (membrane associated guanylate kinase, WW and PDZ domain containing 1)
- MAN1A1 (mannosidase alpha class 1A member 1)
- MAPK11 (mitogen-activated protein kinase 11)
- MAPKBP1 (mitogen-activated protein kinase binding protein 1)
- MBTPS2 (membrane bound transcription factor peptidase, site 2)
- MFAP3L (microfibril associated protein 3 like)
- MICALL1 (MICAL like 1)
- MRTFA (myocardin related transcription factor A)
- NIPAL2 (NIPA like domain containing 2)
- NOS1 (nitric oxide synthase 1)
- NPFFR1 (neuropeptide FF receptor 1)
- NUP188 (nucleoporin 188)
- PAFAH2 (platelet activating factor acetylhydrolase 2)
- PCM1 (pericentriolar material 1)
- PDE4A (phosphodiesterase 4A)
- PLCB1 (phospholipase C beta 1)
- PPP2R3A (protein phosphatase 2 regulatory subunit B''alpha)
- PRPH (peripherin)
- QTGAL (queuosine-tRNA galactosyltransferase)
- RASSF8 (Ras association domain family member 8)
- RCAN1 (regulator of calcineurin 1)
- RHOQ (ras homolog family member Q)
- RRP12 (ribosomal RNA processing 12 homolog)
- SEMA4D (semaphorin 4D)
- SEMA4G (semaphorin 4G)
- SKIL (SKI like proto-oncogene)
- SND1-IT1 (SND1 intronic transcript 1)
- SORBS3 (sorbin and SH3 domain containing 3)
- SOS2 (SOS Ras/Rho guanine nucleotide exchange factor 2)
- SPRED2 (sprouty related EVH1 domain containing 2)
- SPRY2 (sprouty RTK signaling antagonist 2)
- SPSB3 (splA/ryanodine receptor domain and SOCS box containing 3)
- SSPN (sarcospan)
- SUV39H2 (SUV39H2 histone lysine methyltransferase)
- TAF1 (TATA-box binding protein associated factor 1)
- TBC1D17 (TBC1 domain family member 17)
- TEP1 (telomerase associated protein 1)
- TNFRSF10B (TNF receptor superfamily member 10b)
- TOR1AIP1 (torsin 1A interacting protein 1)
- TRA2A (transformer 2 alpha homolog)
- TRIM29 (tripartite motif containing 29)
- TTF2 (transcription termination factor 2)
- TXNL4A (thioredoxin like 4A)
- VIPR2 (vasoactive intestinal peptide receptor 2)
- ZBTB22 (zinc finger and BTB domain containing 22)
- ZMAT5 (zinc finger matrin-type 5)
- ZNF451 (zinc finger protein 451)
- ZNF609 (zinc finger protein 609)

Decreased expression (100):
ALS2CL ANKRD36 ANKZF1 ARHGDIG ARRB2 ASPHD1 ATAD3A BCAS1 C6orf47 CASKIN2 CCZ1B CD82 CDR2L CHKB CHST11 CHST12 CPSF7 DAPP1 DCLRE1A DGAT1 DGCR11 DNMT3A DSPP ECHDC3 EPHA2
ERN2 FAM114A2 FBXO46 FBXW7 GABRA2 GLI3 GPATCH3 H2BC17 HOXC11 IFT70A IP6K2 ITGA5 ITPKC JRKL KCNS3 KIAA0319L KREMEN2 LYL1 MAN2B1 MAN2C1 MAP1S MAPK12 MED9 METTL25B MRNIP
MUL1 MYO1D NPIPB15 NPM3 NRGN OGFRL1 OR7E47P PDK1 PHLDA3 PLD3 POLH PPIP5K1 PRICKLE3 RNF19A RPRM SALL2 SCAMP4 SH2D4A SKA1 SLC12A8 SLC20A2 SLC25A23 SLC27A6 SLC37A1 SLC46A3
SLC67A1-AS SLC8B1 SMCO4 SMPD2 STAG3 TAP1 TBX19 TLR5 TMC5 TRIM25 TRIM26 TRIM66 TRMT2A TRPV1 TUBA3C VAV1 VGF WDCP ZBTB48 ZC3H3 ZFHX3 ZHX3 ZNF205 ZNF254 ZSCAN9
